# Analysis light fugu eye cloning, PMC5394683 (Table1)

Organism: Homo sapiens
Source: Enrichr library Table Mining of CRISPR Studies
Set type: hits from tables of published CRISPR screens

Genes (10):
CYP27C1, DHRS12, HELLS, HSPA1L, IGFBP4, LONRF1, NEIL1, PER3, SDHB, XPC

Study: PMC5394683
